BRD-K10484463_1483-0018_PC3_6.0_h_10.0_um
Homo sapiens, Harmonizome dataset LINCS L1000 CMAP Signatures of Differentially Expressed Genes for Small Molecules

Set type: small molecule perturbation
Association: gene-small molecule associations by differential expression of gene following small molecule perturbation
Measurement: gene expression by L1000 assay

Increased expression (61):
JUN, CXCL3, HMOX1, TNFRSF10B, IL6, IER5, HMGCS1, PIR, TRIM2, OXSR1, SOX9, TCN1, NAMPT, CHI3L2, SAT1, SQSTM1, S100A8, SFN, HSPH1, TSPYL5, 1060P11.3, SELENBP1, BRD2, KCNN4, PDLIM1,
S100A9, ATF3, PRAME, ELF3, CXCL14, IFI30, CLDN18, LIMCH1, CXCL2, IER3, CXCL8, BAG3, ITPR3, THBD, CXCL1, PTGS2, DNAJB1, SLC39A8, CD163, RGS2, SFTPD, CES1, HBB, CDKN1A, CD55,
CHI3L1, CXCL5, SLC39A14, CSRP1, DDIT4, HSPA6, KCNK1, GPRC5A, MAFB, CLDN4, HSPA1A

Decreased expression (32):
ACAT2, ARMCX2, CD200, CD24, CILP, CITED2, CTSC, DKK3, DPYSL3, ENPP2, FLRT2, FST, GUSBP11, HOXB2, IGHM, MDFIC, MPO, NID1, NRIP1, PBX3, PEG3, RAB38, RGS5, SCGB1D2, SCGB2A1,
SCGB2A2, THY1, TSPAN12, VCAN, WASHC4, ZEB1, ZNF91
